Organism: Rattus norvegicus
Source: Enrichr library DrugMatrix
Set type: genes differentially expressed in rat or human cells and tissues after a compound
Resource: https://ntp.niehs.nih.gov/drugmatrix/

Up-regulated or higher (325):
Acaa2, Acadm, Acat1, Acly, Acox1, Actr10, Acy1, Adora3, Adprhl1, Adsl, Auh, Akap17a, Alas1, Aldh6a1, Amfr, Ankrd10, Ankrd13c, Anxa5, Ap2m1, Apoe, Arl8b, Asic3, Atg12, Atp1b1, Atp5f1a,
Atp5mf, Atp5po, Bag1, Bag3, Banf1, Bcap31, Bckdhb, Bola1, Bpnt1, Bri3, Bzw2, C1qa, C1qb, C1qbp, Cav1, Ccdc80, Ccl6, Ccng1, Cct2, Cd36, Cd63, Cdk11bl1, Cept1, Chchd3, Chmp5,
Chpt1, Churc1, Cisd3, Ckm, Clic5, Clta, Cnot10, Coa5, Commd8, Cops2, Cops4, Coq3, Coq7, Cox17, Cox5a, Cox6a2, Cox7b, Cox8b, Cpt1b, Cr1l, Crym, Cs, Csrp3, Cx3cl1, Cycs,
Cyp2e1, Dapk1, Dcn, Dcxr, Ddc, Ddit4l, Ddx50, Decr1, Derl1, Dhrs7c, Dlat, Dsp, Dstn, Dync1li2, Ece1, Echdc2, Eef1b2, Eef1g, Egln1, Ehd1, Eif3h, Eif5b-ps1, Enpep, Ephx2, Erlec1,
Etfb, Fabp4, Fahd2a, Fam162a, Fam53a, Fasn, Fgf9, Fh, Fmc1, Fundc1, Fyttd1, Gbe1, Gclm, Glod5, Glul, Gmpr, Gpbp1, Gpc1, Gpm6a, Gstp1, H2az2, Hadhb, Hdip1, Herpud1, Hibadh,
Hmga2, Hmgb1, Hmgn3, Hnrnpk, Hnrnpm, Hsd17b10, Hypk, Idh3g, Ifngr1, Ilk, Inhbe, Irf2bpl, Irf7, Itga7, Itgb1, Ivns1abp, Kars1, Kdelr2, Klhl7, Krcc1, Ldaf1, Ldhb, Lgals3, Lgalsl, Lhfpl6,
LOC494529, Lrpprc, Lsm14a, Ltap1, Luc7l2, Lypla1, Lyz2, Mavs, Mdh1, Mdh2, Mfn1, Mgp, Mgst1, Mmp14, Mphosph8, Mpz, Mrfap1, Mrpl11, Mrpl18, Mrps30, Mrps35, Mtarc2, Mtus1, Mtx2, Mxd4,
Mybpc3, Ndfip1, Ndufa10l1, Ndufb5, Ndufb7, Ndufb8, Ndufs2, Ndufs6, Ndufv2, Nedd8, Nek7, Nexn, Nfe2l2, Nisch, Nit2, Nlgn2, Nme2, Nnt, Nomo1, Npm1, Oas1k, Pacc1, Paics, Pcca, Pde4dip,
Pdp1, Pecr, Penk, Perp, Pfdn2, Pgam1, Phb2, Pitrm1, Plaat3, Plbd1, Plin3, Pln, Plpbp, Pmpca, Pnpla2, Polr2f, Popdc2, Ppfibp1, Ppp1cb, Ppp2r1b, Prdx1, Prdx2, Prodh1, Prps1, Psma5,
Psma6, Psmb4, Ptcd3, Ptp4a3, Pts, Qki, Rab6a, Rack1, Ran, Rangrf, Rbbp7, Rbis, Rbm18, Rbm39, Retreg1, Rfc1, RGD1561181, RGD1564906, Rheb, Rmdn1, Rnase4, Rnaset2, Rpl10, Rpl23, Rpl29,
Rpl32, Rpl35a, Rps17, Rps19, Rps3a, Rps5, Rps6, Rps7-ps20, Rps8, Rpsa, Rraga, Rsl1d1, RT1-DMb, Samm50, Schip1, Scn7a, Sdcbp, Sec11c, Serping1, Sesn1, Sfrp2, Sgcb, Slain2, Slc25a3, Slc25a4,
Slc4a1ap, Sln, Smarcc1, Smim7, Smpd1, Snrpel1, Sod1, Sorbs1, Spcs3, Stard7, Stau2, Suclg1, Sult1a1, Tacr1, Tceal9, Tcp1, Tcp11l2, Tgoln2, Timm10, Tmed2, Tmed9, Tmem134, Tmem167b, Tmem65, Tomm20,
Tpd52l1, Tpm1, Tpt1, Trappc13, Ttc7b, Txlnb, Txnip, Ugp2, Uqcrc2, Uqcrh, Urod, Use1, Usp14, Vdac2, Vdac3, Vwf, Xpo7, Ybx1, Ybx3, Ywhae, Zc3h15-ps3, Zfand6, Zfp36l2, Zfp541, Zfp638

Down-regulated or lower (275):
Abra, Acads, Acsl1, Acta1, Acta2, Actn2, Adamts1, Adamts9, Agrn, Ahdc1, Akr1b1, Akt2, Alas2, Alpk3, Aoc3, Apoo, Araf, Arf5, Arid2, Armcx3, Atf3, Atp5f1d, Atp5mc1, Atp5mc2, Atp5mc3,
Atp6v1c1, Bckdk, Brd2, Bsg, Btf3, Btg2, C18h18orf32, Calm3, Camk1, Casq2, Cavin1, Cavin2, Cavin3, Cbx6, Ccnd2, Cd74, Cdkn1a, Chst10, Clic2, Clu, Cnot8, Col4a1, Col4a5, Col5a1, Col5a3,
Col6a3, Cops9, Cox19, Cox7a2l, Cryab, Csde1, Csrp1, Ctbp1, Ddi2, Ddx6, Dennd5a, Depp1, Dhrs11, Dlc1, Doc2g, Dot1l, Dyrk2, Eef2, Efnb3, Ehd2, Ehd4, Eif2s1, Eln, Fblim1, Fhl1,
Fhl2, Flna, Fos, Fth1, Fxr2, Gpx3, Guk1, Hacd1, Hacd2, Hadh, Hand1, Hcfc1r1, Hhatl, Hipk1, Hipk2, Hk1, Hltf, Hopx, Hrc, Hspb7, Hspb8, Hspe1, Ibsp, Igfbp5, Immt,
Inha, Inpp5a, Iqsec2, Isyna1, Itgb1bp2, Jup, Kank1, Kcnk3, Kcnt1, Kgd4, Kiaa1191, Kmt2b, Kmt5a, Lage3, Laptm4b, Larp4b, Ldb3, Ldha, Ldhal1, Lman1, Lmod2, LOC690109, Ltbp4, Lum, Lynx1,
Macrod1, Maf1, Maged2, Map1a, Mbd3, Mfge8, Mgat3, Mims1, Mpc1, Mpst, Mrpl16, Mrpl17, Mrpl27, Mrpl53, Mrps14, Mrps16, Mrps24, Mrps25, Msrb1, Myadm, Myh11, Myl3, Mylk3, Nap1l4, Napa,
Ndufb10, Ndufs7, Neurl2, Nfib, Nrep, Nudt4, Obscn, Osbpl9, Pabir1, Pacsin2, Palm2akap2, Pcsk6, Pdk1, Pdk4, Pdlim1, Pdlim3, Pdlim4, Pfdn5, Pgk1, Phldb1, Phospho1, Pkdcc, Pla2g5, Plec, Plekhf1,
Plod2, Plpp3, Pmm2, Pmvk, Pnrc1, Pofut2, Popdc1, Ppa1, Ppif, Ppp1r18, Ppp1r3c, Ppp1r9b, Ppp2ca, Prph, Psmb7, Psmd13, Psmd3, Psmd4, Psme1, Psme4, Ptgr2, Puf60, Pyroxd2, Rab11b, Rab3a,
Raly, Ramp2, Rela, Rere, Rgs5, Rhoc, Rhog, Rhot1, Rnf10, Rnf114, Rock2, Rpl12, Rpl6, Rps10, Rps11, Rps20, Rrad, Rras2, Rtl8a, S100a1, S100a16, Scoc, Sdhb, Selenof, Serf2,
Sert1, Sh3bgr, Shank3, Sirt5, Slc16a1, Slc48a1, Slc4a3, Slc6a8, Smad5, Smtn, Snw1, Sorbs2, Sox18, Sparc, Sparcl1, Spink8, Sptbn1, Srsf5, St3gal5, Stat3, Stx17, Tagln, Tagln2, Tcf4, Tfrc,
Timm21, Tln1, Tmcc2, Tmem14c, Tmem256, Tmem38a, Tmem50b, Tnfrsf12a, Tnni3, Tns1, Tob2, Tpm4, Tppp3, Tsc22d1, Tsc22d4, Tspan3, Tuba1b, Tubb4b, Tubb5, Ucp2, Usp5, Vps29, Xirp1, Ywhah, Zeb1

Set: Atenolol-1000 mg/kg in CMC-Rat-Heart-5d
